Gene set: Pravastatin (sodium)_HOP62
Species: Homo sapiens
Database: Harmonizome dataset Tahoe Therapeutics Tahoe 100M Perturbation Atlas
Description: Pravastatin (sodium) perturbation in HOP62 cell line (Tahoe Therapeutics)
Set type: drug perturbation
Association: gene-drug perturbation associations by differential expression of gene following drug perturbation
Measurement: gene expression by RNA-seq

Increased expression (100):
VIM, CXCL8, KCNMA1, MT2A, FAM13A, PTMA, TRIO, SIPA1L3, CDH13, ADM, OGA, ANKRD11, APBB2, SLC2A3, RPS8, UACA, RPS6, UBA6, RPL12, COL5A1, AKAP12, RPL9, JARID2, HNRNPA2B1, GRB10,
RPL26, DTNA, BASP1, RABGEF1, RPS12, LRRFIP1, G0S2, RBPJ, RPS3, LAMB3, FGFR1, RASA3, FMNL2, HPCAL1, WSB1, BZW1, TNS1, RPL23, SPOCK1, RASSF8, FLNB, HILPDA, RPL37A, P4HA1, MAML3,
IRS2, NAMPT, RAI1, RACK1, GNPDA1, INHBA, TPT1, RPLP1, CD109, DDIT4, HSPA5, CALM1, COL7A1, NAP1L1, P4HB, APLP2, KHDRBS3, AMPD3, NAV1, SEPTIN9, RPL11, RPLP0, NGLY1, RAP1B, RPL30,
KLF6, RPS27A, TPI1, ATP13A3, RUNX1, TMSB10, TGFB1, SEC31A, BNIP3L, PTPRF, EEF1G, PPP1R15A, SPAG9, SDK1, UQCRB, PFKFB4, CLEC1B, NKTR, SUPT3H, ARHGAP22, SEC24A, UBE2E2, USP3, RPL36, RICTOR

Decreased expression (100):
GAPDH, CD44, DCBLD2, SERPINE1, IGF2, NDRG1, GLIS3, HSP90AA1, CDCP1, ERRFI1, PHLDA1, RFX8, COL6A1, ITGA2, DST, PDIA3, BICD1, FN1, LOC112694756, LDHA, KPNA4, CENPF, MAP1B, IGFBP3, ITGA3,
SYAP1, PKM, PLOD2, PABPC1, ANKRD28, ASPM, ASPH, ENO1, HSP90B1, EIF4G2, NALF1, PRKDC, PGK1, DNMBP, TXNIP, HUWE1, GBE1, NECTIN2, CCND1, ZBTB20, CLTC, SMAD3, PLEKHA5, TOP2A, MSN,
ZBTB38, POLR2A, ACTN4, GRAMD1B, HSPA8, ENPP1, ACTG1, WWTR1, YWHAZ, VPS13B, NR3C1, NRP1, SLC20A1, OSMR, BPNT2, TENM2, FNDC3B, TXNRD1, TBL1XR1, PTPN14, YES1, PPFIBP1, NPM1, LOXL2, AXL,
NECTIN3, LAMP2, TGFBR2, VEGFC, BOD1L1, CD82, EPAS1, SPIDR, MKI67, TGFBI, KDM2A, ATP2B1, HMGA1, TPM1, WNK1, CRIM1, SMCHD1, USP34, HIF1A, XPO1, FER, ACTR2, CLIC4, IGF2BP2, ANTXR1
